Gene set: Isosalsoline
Species: Homo sapiens
Database: Enrichr library LINCS L1000 Chem Pert Consensus Sigs
Set type: genes differentially expressed after treatment with a drug or compound
Resource: https://maayanlab.cloud/sigcom-lincs/#/Download

Up-regulated or higher (249):
ABCA1, ACKR3, ACOT7, ACTA2, ACTG2, ADA2, ADGRE5, ADGRG2, ADGRG6, ADH1C, AEBP1, AHCY, AKR1C2, AOC3, AOPEP, ASCL1, ASPN, ASS1, ATP2A3, AZU1, BCHE, BID, BPI, BST2, C1R,
C1S, C3, CALCA, CALD1, CAMP, CASP10, CAV1, CAVIN1, CBFB, CCNL2, CD79A, CD99, CDC42SE1, CDIPT, CEACAM1, CEACAM8, CEMIP, CFB, CFD, CFH, CHPT1, CILP, CLC, CLGN, COL14A1,
COL15A1, COL16A1, COL3A1, COL6A2, COMP, CORO1A, COX6C, CP, CPT1A, CRISPLD2, CRK, CSRP1, CTSG, CTSK, CXCL1, CXCL13, CXCL5, CXCL8, CYP4B1, CYP4F3, DACT1, DCN, DEFA4, DFFA, DFFB,
DLD, DNAJC12, ECM2, EDNRA, EGR2, EIF2S3, EIF4G1, EIF5A, ELANE, ENPP1, EPHA3, EPPK1, ERBB2, F5, FBN1, FBXO2, FCGBP, FCGR3B, FGL2, FKBP9, FNBP1, FOXO1, FRZB, G0S2, GCH1,
GNB1, GPM6B, GPX2, GREB1, GRK5, GYG2, HBB, HMCES, HMGCS1, HMGN1, HSD17B2, HSPG2, ID1, ID3, IFI6, IFITM1, IGF1, IGFBP4, IL16, IRS1, ISG15, ISG20, ISLR, ITIH2, ITIH5,
KDM5D, KLK10, LAPTM4B, LCN2, LDLRAD4, LHFPL6, LRRC47, LTB, LUM, LYZ, MAB21L2, MAGEA3, MAGEA6, MARCKS, MARCKSL1, MATN2, MMP2, MMP9, MRPL57, MS4A3, MSMB, MSX1, MTUS1, MUC4, MUC5B,
MX1, MXRA5, MYH11, MYO1B, NAB1, NEFH, NFATC3, NINJ1, NLRP2, NPDC1, NR2F2, NRCAM, NSG1, NUTF2, OGN, OLFM4, OLFML2A, OPHN1, ORM1, OSR2, PDCD4, PEBP1, PEG3, PEX11A, PIK3CD,
PIK3R1, PLN, POU2AF1, PPA1, PRG2, PRKCD, PRKX, PRTN3, PSCA, PTCH1, PTPRCAP, PUF60, PXMP2, PYCARD, RAB31, RARRES2, RET, RNASE3, RNASET2, RPS27L, RPS4Y1, RUBCNL, S100A8, S100A9, S100B,
S100P, SARAF, SCAND1, SCRIB, SCUBE2, SEMA3C, SERINC5, SERPINA3, SERPINA5, SERPINB4, SERPINB5, SERPINB9, SERPINF1, SFRP4, SLC1A4, SLC25A6, SLC39A14, SLC39A6, SLPI, SNAI2, SNX7, SOBP, SORBS3, SORD, SPOCK2,
SPON1, SPP1, SREBF1, ST6GALNAC2, STC1, SULF1, SUSD6, SYNGR3, SYNM, TATDN2, TBCA, TESK1, TFRC, TIMP3, TKTL1, TNFAIP2, TSPAN13, TSPAN15, TUBB6, TXNL4A, UCP2, USP6NL, WFDC1, ZNF160

Down-regulated or lower (248):
ABCA3, ABCC4, ACAT2, ACE2, ACSL1, ADAMTS1, ADM, ADRB2, ALG13, AMACR, ANKRD27, ANO3, APLP2, APOLD1, AREG, ARHGEF3, ARPP21, ASPH, ATF3, ATP10D, ATP6V1D, ATP8A1, AUTS2, BAALC, BEX1,
BLVRB, BPGM, CA11, CA2, CAPG, CAVIN2, CCDC28A, CCL2, CD36, CD58, CD59, CD9, CDC42EP3, CHN1, CHST1, CITED2, CLDND1, CMAS, CNR1, COLEC12, CORO1C, CPB1, CRYBG1, CRYL1, CTNND1,
CTSC, CTSZ, CXCL14, DAB2, DCAF8, DEPP1, DPP4, DST, DUSP1, EFHC2, EHD3, EMX2, ENC1, ENPP4, EPHA4, EREG, FABP6, FAM13A, FBN2, FBXL5, FLRT3, FOLR1, FRY, FSD1, FXYD5,
GABRB1, GAD1, GALNT12, GATM, GBE1, GCLC, GDF15, GGT1, GLIPR1, GLS, GMPR, GNG12, GOLM1, GOLT1B, GPC4, GPNMB, GPR88, GSDME, HDDC2, HEATR1, HEPH, HMG20B, HMGN3, HOPX, HTATIP2,
IGF2BP3, IGSF3, IL7R, IMPA2, IPO13, ITGA3, IVNS1ABP, KANK1, KCNS3, KDELR3, KIF5B, KIF5C, KRAS, LDHB, LDOC1, LIMCH1, LRP2, LY75, LYST, MACF1, MAN2A1, MAP3K5, MAP7, MAPK13, MCTP1,
MDFIC, ME3, MELK, MERTK, MET, MGLL, MMP7, MPP1, MRTFB, MS4A4A, MT1E, MYL6B, MYO6, NAV2, NAV3, NDNF, NETO2, NFE2, NINJ2, NME4, NNMT, NOTCH2, NPC2, NPY, NRGN,
NTS, NUP85, P3H2, PAK6, PARP8, PAX6, PDGFC, PDZK1, PDZK1IP1, PFKP, PKM, PLAAT1, PLAGL1, PLCB1, PLIN2, PLS3, PLTP, POLR2I, PPP2R3A, PYROXD1, QKI, RAB25, RAD23B, RAI14, RBM34,
RCN1, RGS4, RNASE1, RNF111, RNF128, RPS6KA2, S100A6, SACS, SDC4, SERPINE2, SERPINI1, SFRP1, SFTPA2, SFTPB, SFTPC, SFTPD, SH3BGRL3, SH3GL3, SKAP2, SLC17A3, SLC1A1, SLC1A3, SLC34A2, SLC35A2, SLC39A8,
SLC3A1, SLC4A4, SLC7A8, SLFN12, SLN, SMARCA2, SMPDL3A, SPAG6, SPINK2, SPINT1, SPRR3, STK26, STUB1, SUV39H1, TACSTD2, TAL1, TARBP1, TBPL1, TFEC, TGIF1, TIPARP, TLE4, TLK2, TM4SF1, TMED3,
TMSB15A, TNC, TNFRSF11B, TNFSF10, TNIK, TPBG, TPD52L1, TPSB2, TSPAN12, TSPAN5, TSPAN6, TUFT1, TULP4, UCHL1, UXS1, VCAN, VLDLR, VPS28, WBP2, WLS, WNK1, ZBTB18, ZNF22
